LJP008 A549 24H-vorinostat-10
Homo sapiens, Enrichr library LINCS L1000 Chem Pert

Set type: genes differentially expressed after treatment with a drug or compound
Resource: https://clue.io/

Up-regulated or higher (204):
GUK1, IFI30, ISG15, DNAJC6, LIPA, ACOT7, CYB5R1, H2BC12L, DUSP14, SPINK2, SPTLC2, CASP9, GPR137B, MSMO1, NFIL3, THEMIS2, FADS3, MAOB, CRISPLD2, DCXR, TCEAL2, LIMA1, TPP1, KIF2C, STUB1,
IGF2R, ATG2A, SMYD3, GDPD5, SIX1, H4C8, CCDC28A, GSDMB, FOXO4, TIMP3, JARID2, SLC25A44, CCNG2, AAMDC, OAT, SC5D, CORO1A, TIAM1, HK1, SLC1A1, MPC1, CHGB, PGAP6, BNIP3L, FAM117A,
ZNF331, CFD, CD9, DNAJB2, IFIT1, CREG1, HLA-E, SMPD1, GNS, TPST2, NOSIP, NDRG1, GOLGB1, MT1X, GRAMD2B, COL1A1, CITED2, ATF3, MAP1LC3B, H1-2, RRAGC, WIPI1, SDC4, CPD, HECA,
H2BC7, NR4A1, PRKACA, IFI27, SERINC3, KLHL24, PHF1, KIF1A, FKBP1B, RPS6KA2, HLA-B, GNAI2, SKIC2, ALDOC, MAN1A1, SEC24A, RIOK3, GCDH, PDPK1, QSOX1, SND1, H2AC6, SLC2A5, CYFIP2, MARK4,
GRN, RRAGD, RUBCN, KIF5C, LAPTM4B, RMC1, GSTA1, FBXO2, NARF, MLF1, STAT3, EGR1, ZFP36, MAN2B1, RAB11FIP1, POR, ENPP4, PCSK1N, PRKAR2B, CLIC4, CDKN1A, SCPEP1, H2BC6, PBXIP1, CPM,
SPAG9, SULT1C2, PELI1, LGMN, ARL3, RBKS, GM2A, CAP1, PLCG2, CYLD, PLEKHB1, LRCH4, RIMS3, TUFT1, ACAA1, ORMDL2, IFI6, WASHC4, TIMP2, PCMT1, L1CAM, PRKCZ, PRAF2, NEU1, ADCY9,
INSR, CTNNA1, SNN, RPS6KA1, KIF1B, ARG2, PDE6D, TM7SF2, H2BC21, STAR, OPTN, NHERF1, ALDOB, MXI1, H2BC5, APLP2, SELENOP, GLS, CBLB, SNAP29, TUBB2B, PRDX2, FUCA1, NCAM1, EZR,
ROGDI, HDAC5, CDKN1C, ATP6V0D1, IDI1, PAPSS1, CD55, H2BC4, MAF, STXBP1, BST2, PLA2G15, GABARAPL2, RHOA, WDTC1, LTA4H, CPVL, H2BC12, CACNA2D2, FYN, VAT1, SERPINI1, UCP2, RCAN1, ATP6V1D,
TXNIP, YPEL5, H3C10, PTPN1

Down-regulated or lower (187):
ABL1, ADI1, ADM, AGR2, AKAP8, ALDH3A1, ALDH5A1, ANP32B, ANXA1, ATXN10, AURKA, BATF3, BHLHE40, CA12, CAD, CALD1, CAMK2N1, CASD1, CBR3, CCDC86, CCL2, CCNA2, CD99, CDC25A, CDK1,
CDK2AP1, CNR1, COL4A1, COL4A2, COL4A6, COL5A2, CRIM1, CRYZ, CTBP1, CXCL11, CXCL5, CYP24A1, DCTD, DKK1, DLG5, DUSP4, ECPAS, ECT2, EDN1, EIF5, EMP3, ETS2, EXOSC8, FANCL, FGB,
FHL2, FKBP11, FNDC3B, FOSL1, FOXM1, GABRP, GALNT12, GALNT7, GEMIN4, GINS3, GPX2, GRB10, GSAP, GSTO1, GZMB, HDDC2, HDGFL3, HJURP, HMGA2, HMGB2, HNRNPA3, HNRNPAB, HNRNPH3, HOPX, HSPH1,
IDO1, IFI16, IFRD2, IGFBP4, IGFBP7, IPO5, ITGB5, KCTD15, KEAP1, KIF18B, KRT13, KYNU, LAMB1, LAMC1, LCN2, LMNB1, LMNB2, LOC100506168, LOC388796, LRRC41, MAD2L1, MCM3, MCM5, MLLT11, MLPH,
MRPL15, MRPS30, MRPS35, MTA1, MTHFD1, MUC5B, MYOF, N4BP2L2, NBN, NETO2, NIBAN1, NME4, NMI, NOP16, NPAS2, NRIP1, NSMAF, NTS, OGT, P4HTM, PAICS, PAIP1, PBK, PCLAF, PDE4B,
PFAS, PHF11, PHKA1, PIGB, PLK1, PLOD2, PON2, PRSS23, RBM26, RBM3, RBPMS, RCN1, RFC3, RIOX2, RPIA, RPL10, RRM2, S100A7, SCRN1, SENP6, SHCBP1, SLC25A15, SLC27A2, SLC35F2, SLC7A11,
SLCO1B3, SPAG7, SPRR3, SPRY2, SREK1, SRSF7, STEAP1, SUV39H1, TCERG1, TFDP1, TFPI2, TGIF1, TIMCC, TLCD3A, TLK1, TM4SF1, TMPO, TNFAIP2, TNPO1, TP53, TPBG, TPM1, TRIP13, TUBB6, TYMS,
UBE2E1, UNG, UPK1B, VCAN, WEE1, WIPF1, XBP1, YWHAE, ZBED1, ZEB1, ZNF532, ZWINT
